Gene set: CPC007 HA1E 24H-BRD-K84203638-10.0
Species: Homo sapiens
Database: Enrichr library LINCS L1000 Chem Pert
Set type: genes differentially expressed after treatment with a drug or compound
Resource: https://clue.io/

Up-regulated or higher (166):
CMAS, DVL1, TFPI, HUS1, AOX1, AMPH, SULT1E1, WSB1, ITPR3, PPAN, BHLHE40, IL12A, CCND2, ADCYAP1, COL6A2, PTPN22, NRTN, NFE2L2, DICER1, PTMA, MAPRE3, DYNC1LI2, CCNA2, EGFR, TMEM161A,
RAD50, PTPRF, CARMIL1, TAPBPL, HMGA2, DPF2, LAMB1, BCL6, MRPL24, ASAP2, NPTN, XBP1, KRIT1, KCNAB1, NR4A3, INHBA, PNP, DPM2, DPT, HUNK, LOC100508797, MCTP1, HACL2, CFH, EI24,
NOX4, SYNRG, EHD2, IFT122, IFT81, TRIM13, NRF1, NR3C1, ADAMTS7, LSM14A, DNAH6, FERMT2, IDUA, GCFC2, PPP2R3B, NRSN2, CAPG, PREPL, JAK3, IL17RC, NPTX1, PIGF, OGT, TCF12, HLTF,
TM4SF1, MARS1, INPP5B, PPP1R13L, RNF34, CALU, UBAP2L, HSPG2, TAF4, HEBP1, DCAF11, C2CD2L, IDH3B, CNOT3, ITGB4, KLK3, AP2S1, INVS, HDAC6, PRPF18, NEU2, NALF2, APOE, HINT1, ACAA2,
WASHC3, HLF, KDM4A, CD44, IMPG1, PCCB, IPO7, PNMA2, KCNJ16, CCHCR1, IL16, HOXB8, LOXL2, KDR, XK, AURKA, SLC26A1, ADRA1A, PPBP, OPRM1, ZNF492, GFUS, LAMB4, GAPDH, LMO4,
ENDOU, KAZALD1, ATXN10, ESR1, TAF1A, ITGA2B, TLL2, DNAI2, OLFML2B, IL22RA1, WFDC8, PMS2P3, UBE2C, THOP1, GTF2E2, NPR2, MAB21L1, GOLGB1, BAHCC1, NAP1L1, IGHM, FOXN1, FN1, CPOX, ALDH3A1,
AHCYL2, PATJ, SUV39H1, NRP1, RREB1, ITPK1, ZNF821, IDS, AVP, KLHL26, SPAG7, CASP1, NPAS1, CA4, ASB4, TMT1A

Down-regulated or lower (163):
EEF1D, HAO2, TMED10, CALD1, FFAR2, CBS, KDELR2, AQP5, CDX4, CD300A, ST6GALNAC2, APOOL, CYP4B1, OXSM, BCLAF1, CTTN, HESX1, EMP1, CCR1, NR1I2, AMBRA1, FN1, FBN2, GNPTAB, CDC20,
COLEC11, FMO1, CERS2, CCL18, GARNL3, CLCN3, ARF1, CTNS, GAP43, BMI1, CNOT7, TXNL4B, PRSS23, DEDD, AKR1C1, NT5DC2, HK3, STK25, FOXO4, ADCY2, BTBD7, CYP17A1, CLEC4M, BLVRA, BRD4,
GAB2, AFM, MISP, ZMYM2, EGFR, AMZ2, CADM1, LYRM1, ANKRD49, CELSR3, DNAJC9, CLXN, FGFR2, CD3E, GNG11, CALM1, GNAT1, GZMK, TSPAN3, FERMT2, IL1B, PAFAH1B3, FANCA, FGFR1, TOR1A,
DYNC2LI1, CCT8L2, CCL11, NENF, BUB1, GATA3, APBB2, HDGFL3, CHIC2, CEBPB, ESPL1, ALDH6A1, CYP2D6, CD47, DTX3, CYTL1, APOC2, UBE3C, CDHR1, NR1H2, NRIP1, ANGEL2, KIAA0753, ACTN4, FOXO1,
CARD10, PLA2G15, CYB5R4, HACD3, SQOR, CALM3, BTN3A1, ATP6V1D, GPATCH4, DHX9, GYPB, DRG1, HPRT1, HPN, ASPH, ZMIZ1, GABRA4, MNAT1, RETREG2, HADHA, CROCC, CCZ1, GALE, EVA1B, ATP9A,
CPS1-IT1, CASP2, ALDH3B1, CSNK1G1, CHD7, DDX19A, GANAB, RAB11B, GOLGA7, GART, DHRS9, BLOC1S1, EGR1, PARP2, CLDN3, CDC42BPA, CENPM, ACAT2, JADE2, CD86, CRY2, STIP1, STAT5B, PCLAF, MAP4K4,
CLDN18, BABAM2, ING4, CDK2, FAM13A, CPS1, GALR3, RPS6KA1, FAM163A, GUK1, ALG6, TRIB1, MVB12B
